# CPC017 MCF7 6H-jak3 inhibitor vi-10.0

Organism: Homo sapiens
Source: Enrichr library LINCS L1000 Chem Pert
Set type: genes differentially expressed after treatment with a drug or compound
Resource: https://clue.io/

Up-regulated or higher (126):
ZKSCAN5, AKAP9, BRD3OS, ITCH, ASB4, ARHGAP35, CDH19, ITGB4, EI24, OSBPL3, NIPSNAP1, IER3, PTPN22, KCND3, CDK16, LHCGR, HLA-DRA, PREPL, IFNA2, CACNA1C, PPP1R7, LCN2, CNPPD1, ETF1, RAD50,
DPYSL3, INPP4B, CYP2E1, ARMC6, DDB2, BAP1, CEP68, PGRMC1, EIF5B, CLU, NRCAM, DHPS, ODR4, ATP2B1, EN1, ALPG, DAP, GJA4, CACTIN, FN1, ADH5, HLTF, GPR65, ASPA, NR0B2,
ITGB5, CREBBP, PRDM2, BCLAF1, ARID5B, ITGA2B, B9D2, LCP2, NOP14-AS1, CDKN2D, BNIP3L, CAST, RFNG, RAD51C, DPT, COLGALT2, AP2S1, NR2E3, BTBD3, FBXO24, NFIL3, HEBP1, OGFOD2, ATP2B3, TAF1A,
ALDH3A2, CD24, AMPH, ADCK2, C2orf68, DEGS1, KCNK1, EPHX2, CLDND1, CCND2, HNRNPL, SYTL2, GOLGA1, ANXA11, MAPKBP1, DNAI2, RTN3, ARHGAP33, CCHCR1, ZNF16, HLF, THAP1, ATXN2L, CPOX, UBQLN2,
AKR1B1, TAF4, PTPRC, CASP10, NEU2, APOOL, HFE, IDUA, ANKRA2, NABP1, CARMIL1, RNF19B, PNP, DYNC1LI2, CYP2A6, BCL10, ATP1B2, ADARB1, BAHCC1, CCND3, MIA2, CLCN4, DDX28, C2orf72, PVR,
ENSA

Down-regulated or lower (154):
GUCA2B, TCF20, HCN4, ARHGAP25, ASB1, TRAPPC6A, PPIL2, ARF1, OSGIN1, GHRHR, MYO10, C2CD2, GAP43, DUSP6, ACTB, GPER1, RPN1, COL4A6, EHMT1, HIVEP2, BTN3A1, HNRNPC, NRAS, TFDP1, CD6,
GAS7, H2AC8, GPR25, GMPR2, ELMO1, LSR, DAXX, GPR161, ARHGEF10, EGR4, CCZ1, DHX16, ARFIP2, DHX9, UBR5, SEC61A2, FBXO11, BAD, SESN1, TSPAN3, METRN, FEZ1, NGRN, ARMC8, OXCT1,
CDH18, ADGRG2, APAF1, XPNPEP3, KCNJ5, IL1B, DLX4, FBXW7, STAT5B, CLDN9, CAPZB, FERMT2, DCAF8, GML, PRUNE1, CDC20, ATP6V1D, FUBP1, GBE1, CD86, KAZN, CDC42, CRYGC, ALDOAP2, CIC,
TRIB3, DDR2, ARHGDIB, DBN1, POU5F1P4, CADM4, ANKRD27, IPO13, FANCI, DEGS1, TRIB1, IFNA21, AGFG1, GPATCH3, CKS2, TAOK2, CRIM1, AFM, DACT1, GRAP, ASB8, CHST3, VPS28, CCNK, PRKCI,
GPX7, FLOT1, GFPT1, FGF18, CYP4A11, FGFR2, FANCF, BACH1, PSME2, CX3CR1, FXYD3, WASHC4, COX5A, ARNT2, AMBN, ATP5MJ, PPP1R7, CDH22, EYA2, DIAPH1, CPT2, CD24, CDKAL1, COL5A1, HES1,
DNAJC8, CHD4, RAD9A, APPBP2, FOXO4, HAMP, MYL9, GPD1, FOXG1, HLA-DOA, GK, GFI1B, FCER2, FAM13A, PCM1, EXOSC2, ADSL, FRAT2, TIAM1, HOXA10, PGRMC1, EGFR, CD84, HROB, GTF2A1,
CTBP2, CD47, GUSB, APP
